Organism: Homo sapiens
Source: Enrichr library LINCS L1000 Chem Pert
Set type: genes differentially expressed after treatment with a drug or compound
Resource: https://clue.io/

Up-regulated or higher (89):
ABI2, ABL1, ACOX1, ADH5, AIMP2, APOE, ARHGAP28, ASTN2, BATF, BAX, C2orf68, CA12, CA4, CACYBP, CASKIN2, CBFA2T2, CBLL1, CCL17, CD86, CDK2, CDK4, CDS2, CEP97, CFAP45, CHMP2B,
CHRDL1, CIZ1, CLASP2, CLCN7, CLDN18, CLPX, CLTA, COL1A1, CR2, CRISP3, CRK, DLGAP1, DLGAP4, DNAJC9, DSG2, EDA, ELP4, EP400, EPRS1, ERG28, FRS2, FSHB, G3BP2, GMNN, GNB5,
GPR12, GSTZ1, GTF2E2, GYS1, HFE, HMGN5, HMGXB4, HUS1, IFT122, IGHM, IPPK, ITCH, KANSL1L, KCNMA1, KRT4, L1CAM, LST1, MSH6, NAXD, NOTCH1, NRF1, NSUN5, OSGIN1, PDE3B, PMAIP1,
POU5F1P4, PRR14, PTK2B, PTPRF, RECK, RPL39L, SCCPDH, SMC1A, STK10, TAX1BP1, TCTA, TRIM13, XPNPEP3, ZNF329

Down-regulated or lower (57):
- ABCG1 (ATP binding cassette subfamily G member 1)
- ABHD2 (abhydrolase domain containing 2, acylglycerol lipase)
- ADRB3 (adrenoceptor beta 3)
- AKAP13 (A-kinase anchoring protein 13)
- AKT1 (AKT serine/threonine kinase 1)
- ANXA11 (annexin A11)
- AP3D1 (adaptor related protein complex 3 subunit delta 1)
- ARHGAP26 (Rho GTPase activating protein 26)
- ARHGDIA (Rho GDP dissociation inhibitor alpha)
- ARID5B (AT-rich interaction domain 5B)
- ARL4C (ARF like GTPase 4C)
- ATF7IP (activating transcription factor 7 interacting protein)
- BAIAP2 (BAR/IMD domain containing adaptor protein 2)
- BMAL1 (basic helix-loop-helix ARNT like 1)
- BRD7 (bromodomain containing 7)
- BTNL3 (butyrophilin like 3)
- CADM1 (cell adhesion molecule 1)
- CD7 (CD7 molecule)
- CDC14A (cell division cycle 14A)
- CDKN2D (cyclin dependent kinase inhibitor 2D)
- CEACAM5 (CEA cell adhesion molecule 5)
- CENPS (centromere protein S)
- CLDN7 (claudin 7)
- CORIN (corin, serine peptidase)
- DNAJC6 (DnaJ heat shock protein family (Hsp40) member C6)
- DRAM1 (DNA damage regulated autophagy modulator 1)
- EIF2S2 (eukaryotic translation initiation factor 2 subunit beta)
- EIF3M (eukaryotic translation initiation factor 3 subunit M)
- EXT2 (exostosin glycosyltransferase 2)
- FADS3 (fatty acid desaturase 3)
- FGF14 (fibroblast growth factor 14)
- GHITM (growth hormone inducible transmembrane protein)
- GRN (granulin precursor)
- H2BC8 (H2B clustered histone 8)
- HFE (homeostatic iron regulator)
- KLHL21 (kelch like family member 21)
- LAMB4 (laminin subunit beta 4)
- MCUR1 (mitochondrial calcium uniporter regulator 1)
- ME2 (malic enzyme 2)
- NOLC1 (nucleolar and coiled-body phosphoprotein 1)
- NPRL3 (NPR3 like, GATOR1 complex subunit)
- NPY (neuropeptide Y)
- NRG1 (neuregulin 1)
- OLFML2B (olfactomedin like 2B)
- PTGDR (prostaglandin D2 receptor)
- PTMA (prothymosin alpha)
- PUM2 (pumilio RNA binding family member 2)
- REX1BD (required for excision 1-B domain containing)
- RGS2 (regulator of G protein signaling 2)
- SLC5A6 (solute carrier family 5 member 6)
- SNHG20 (small nucleolar RNA host gene 20)
- TARBP1 (tRNA guanosine 2 -O-methyltransferase TARBP1)
- TRPM3 (transient receptor potential cation channel subfamily M member 3)
- TSKU (tsukushi, small leucine rich proteoglycan)
- UBE3B (ubiquitin protein ligase E3B)
- XBP1 (X-box binding protein 1)
- YJU2 (YJU2 splicing factor homolog)

Set: CPC004 HA1E 24H-clomid-10.0
